Organism: Homo sapiens
Source: Enrichr library Sciplex Drug Perturbation Signatures 2025
Set type: genes differentially expressed after treatment with a drug or compound
Resource: https://jaspar.elixir.no/

Up-regulated or higher (499):
PKM, SATB2, TMED10, ITPR2, PIK3CB, ZNRF1, VAV3, EZR, PARD3B, HSPB1, RDX, ACER2, PRKRIP1, PIEZO1, BICRAL, ELOVL2, NELFA, SLC5A6, RPL12, MYL6, GPATCH2L, DTNA, VPS13B, TAGLN2, KIAA0319L,
DTNBP1, NPDC1, PFN1, LY6E, N4BP2L2, CLCN3, TBC1D30, UBAC2, NXNL2, DCAF12, PSD3, FIG4, CAPNS1, ZZEF1, GTF2I, RABGAP1L, ATP6V0B, LUC7L, TSPAN15, APPL2, TRIM24, PLOD2, PSMD4, RIGI, ATOSA,
RNF10, ADAR, COG7, COPE, PGR, KIF21A, NRG3, H2AC6, SKAP2, MED13, TMEM131, PKN1, RAPH1, FOXP1, RAN, SETD2, MAP4, RETREG1, CPSF1, SMARCC1, MLLT3, STK38, BAG3, H2BC5, ETFA,
TAPBP, NQO1, ROBO1, PTPRE, NME3, GNAQ, RGS6, SSBP2, PTPN13, PTPN3, ETNK1, ALCAM, ESR1, GLCCI1, TAF12, ASAP1, ATP6V1D, USP15, ARFGEF2, UBE2R2, DCDC2, GGNBP2, TET2, DUSP16, UBE2G2,
RHBDD2, IFRD1, COMMD1, LDLRAD4, OTUD7B, PRUNE2, EPN1, FRMD8, LRP11, UBA52, PKN2, WDR6, ADAT1, EEF1D, ACTN4, TAF2, RTN4, ADAM15, MAPKAP1, SLC6A6, SUFU, RPL23, RSRP1, LYRM4, CDKAL1,
TMSB10, ARL15, SYT12, SLC25A25, USP34, AP1S3, PABPC1L, ACAD10, TUBGCP2, UQCRQ, ETF1, JAK1, ANXA2, ELOB, RALGAPA1, RSF1, SREBF2, KDM4B, RBM26, RAB11FIP1, DCAF13, LGALS12, PSME4, MDGA2, OSBPL10,
DOCK4, PDZRN3, GYG1, MSI2, NUMB, SLC19A2, PEX26, NCAM2, PIK3R1, SLC39A10, SZRD1, GRIK5, SNX5, TMEM127, SLC9A7, POGZ, HERC1, MXD1, DIS3L, NR4A1, COL4A5, PPL, PSMA4, SFXN2, ASL,
MED14, ITFG2, GNAS, EXOC6B, FDFT1, WDR41, LNPK, NFATC2, GPR137C, FGF13, ITCH, CCDC12, IFI6, RMND1, UST, SEMA4B, UBE3C, ZER1, FHIT, ACOT13, SPTSSB, HINT1, FBXO11, CKAP4, NINL,
IGFBP4, ABI2, PCNA, FREM2, PTGES2, TRIM56, SYTL2, MAZ, DHPS, OAS3, RBM42, UBL4A, ADRM1, KRT19, COL5A1, PARD6B, TRIM37, EIF2S2, FOXN3, IRAK1, RAB7A, OSGIN2, WAPL, SNX29, RAD23B,
USP54, ZNF644, CLTB, FRS2, RERE, STARD13, VGLL4, UBR5, MAPK3, EHMT1, PTPN12, DOCK6, MAP3K13, PAIP1, FASN, TLE5, NETO2, TULP3, LNX2, SCD, TTC6, PPP1R7, MROH1, LMF1, MZT2B,
GIPC1, LGALS3BP, KRT18, BRD10, F11R, ZBTB11, ABHD12, SLC25A1, BTBD9, MAP3K7, PACS1, PBRM1, STRN3, MPG, KRT8, GPRC5A, KTN1, PPDPF, RAD9A, RBM47, S100A10, WNK1, EEIG1, ECPAS, ARHGAP26,
ABHD17C, LGALS3, CDH15, SRSF4, ITFG1, DDAH1, ARID1A, TRAFD1, FOXO3, HM13, WWP1, S100A11, CREBBP, ATE1, METTL6, PIAS1, IFIH1, EEF1A2, MEAF6, YBX3, YES1, CRK, TFG, ATP6V0D1, PAPSS2,
PPFIA1, EDF1, PROC, CTNNA3, SMIM14, AMBRA1, ESPL1, XBP1, DRAM1, FAM193A, CEMIP2, SNRPB, MARK4, TFAP2A, BBX, GATA3, KLHL22, LTAP1, PPM1H, NDUFV3, NARS2, SPPL2A, ZNF148, ANAPC16, UBN1,
TMEM64, ABCC5, TBK1, SIPA1L1, PRKCA, VAC14, CHFR, PTPN21, CDPF1, BANF1, DIP2B, DCAF6, CALCR, EIF5B, MAVS, SRSF10, CDC42BPA, PITPNA, ADD1, FAM168A, CERS2, UCK1, SLC10A7, RBM6, SERINC5,
SHTN1, KDELR2, MAP7, UBE2E1, LONRF2, ZBTB1, GPC6, SPTAN1, MEA1, CCT4, CIAO1, CTTN, CYRIB, ABHD18, TMEM184C, PLPP1, KRIT1, BDP1, LRP1B, ASS1, TRMT61B, ZNF217, INPP4B, TASOR, STAT1,
DGKH, RBM19, IFT43, PDE7A, NPAS3, RALGAPA2, PAFAH1B1, ARHGDIA, TSC22D2, LMBR1, CCP110, OSBP2, PARP14, CHERP, TTC17, SLC35D4, UGDH, COP1, CHD9, IPO7, FXYD3, ZC3H3, AUTS2, FDPS, LIMD1,
NEK7, SEPTIN7, TALDO1, ATP8B2, HNRNPA2B1, CUX1, MDM2, CKS2, TTC1, RHPN2, IFT81, NUCB2, JMJD1C, CCDC92, PPP6R3, RPP38, FAM222B, CSTPP1, LARGE1, EIF2AK2, CXXC5, PLCD3, ATP5MJ, MAPK14, RAB1B,
NALF1, CLASP2, CCNI, QKI, CDK5RAP1, SEMA3C, EXOC4, KIDINS220, BCL2, TBC1D9B, ZDHHC7, ATP6V1A, KHDC4, PLD3, EIF4G3, CCDC47, FBXW11, ATXN2, CAPN1, GTF2F2, LRRC69, LIMA1, ATF7IP, PLCB1, ZHX3,
BRF1, CARMIL1, MAP2K2, NAA25, EPB41, SEC24B, NAV1, TMCC1, SETD5, SLC38A2, UBE2E2, TENT5A, ZFP36L1, CLIC3, NADK, SARS2, MLLT10, GNPTAB, CHST15, ZFC3H1, RBMS1, YWHAZ, PI4KB, UBQLN1, MDK,
FLNB, ATP6V1F, PHPT1, PDS5B, TAOK1, GYS1, MYH14, MAPKAPK5, ZDHHC24, MYOF, PAPOLA, KHSRP, ISG15, TMEM65, ERBB4, ANKRD27, RAD23A, DYNLL1, AAK1, SSR3, MALRD1, ST3GAL1, RPL7L1, MICU1

Down-regulated or lower (500):
ADAMTS19 ILRUN POC1B EPHA4 PTPRA NUP153 GATAD2B RGS17 SVIL ZDHHC12 MAN2C1 TFF3 BSG TUBB ZNF83 GGA2 FANCA RPL32 TK1 RERG PTMA THOC2 KHDRBS1 TOP6BL PRRC2B
CEP95 GREB1 DNM2 PRKDC ACBD6 HELZ PCLO ICA1 RPL7A H1-10 UBA2 RUNX1 PICALM TOPBP1 CENPE SACK1H NHS LDLR LMNB1 MYO5C ZHX2 FGF12 SENP5 CUL3 EPCAM
MCM4 SGCG DSCAM ERC1 SMARCA4 CBR4 EHBP1 MTDH PDE8A SFXN5 SOS1 JMY MED13L VPS35 TEX10 VMP1 RSL1D1 UGGT1 PABPC1 YWHAE UBE4A XRCC4 BLM TPM4 HADHA
POTEF DDOST UBE2Z DNAJC1 HIPK2 KIAA1958 NTN1 HIVEP3 MECOM ASPM STAT3 RPL19 SYNE2 ANKRD11 ZNF91 POLR2A KIF11 SLC43A2 HSF1 WWOX ATRNL1 PLXNA4 BRIP1 MLPH AGPAT3
ARHGAP35 NFIB KMT2A PPM1E UBXN4 PPM1G RBM8A PCDH7 BCAS3 EEF2 ROCK2 SLC39A6 PTPRJ LSM14A CYP1B1 ABHD17B HECTD4 IMMP2L UBE4B ATP6V0E1 CENPP RSBN1L CHD8 INTS2 LRIG1
FOXK2 RFWD3 RPLP0 TMEM245 HNRNPK RBBP7 LRIF1 COL18A1 CDK17 HDAC8 IRF2BPL PREX1 SYCP2 RREB1 CARM1 SRSF11 NT5C2 GRAMD1A SPAG9 LNPEP CACNG4 TIMELESS AGAP1 WIPF1 SMG1
TMBIM6 RAB22A ZRANB3 LYPLA1 CRYBG1 SFPQ SUPT16H ARHGAP11B GXYLT1 DNAJC5 ACTR10 ANKRD17 NOP58 CDK6 RPS18 PHIP CBFA2T3 RPS7 RPS6 ATP6AP1 LOC112694756 FBXL17 ADCY1 SH3RF1 XRCC5
ERBB3 UBE3D STAT5B WRN CLASP1 PBX3 SMG6 PDIA3 AKAP13 GRHL2 ZNF75D APBB2 HIP1 DSPP KAT6B SMCHD1 PCYOX1 SYPL1 LARP4B FLNA CDC42SE2 TASOR2 IQGAP1 DCAF7 ATF6
LYPD6 UTRN SRPK2 AFTPH TAC4 DOCK1 ELK4 PCNT RPS5 DHDDS TCF7L2 TRIP11 ATL2 ANO10 NEBL GIGYF2 SLC38A1 NCOA3 DDX17 SCAI CFDP1 STX8 ERBIN ATP9A LARP1
GSK3B SIDT1 SNRPD2 NCOR2 P4HB NOL11 LAPTM4A LRP8 TUG1 AK1 HDLBP SLC25A3 PRKCE BPTF HECW2 ITGB4 DAG1 CEP350 RMND5B SPG11 ELAPOR1 RAD21 AGR2 DROSHA SLC7A2
NIPSNAP1 VTI1A TIAM1 NEO1 CANX HNRNPH1 SMARCD2 MSH3 GRN WASHC5 TCF3 LPP SSR2 HDGFL3 ZC3HAV1 SDK1 MAST4 BRWD1 RPL28 POLR1A ATP2B1 RPL15 PTTG1IP GOLGA4 FANCL
MPP2 PRR11 POLK SERBP1 AKAP1 SCAMP2 AP2S1 SERPINA3 CBX5 PPP2R5C ZNF367 IGFBP5 GFRA1 RPL29 RNF216 SNX4 HSP90AA1 PTPRG MICU2 FAM117B NCOA2 GAPDH SLC1A5 ITPRID2 TPM1
ANKS1B KIF14 LRP10 ZNF609 MACF1 DENND4C ENOSF1 HP1BP3 RAB14 BAIAP2L1 CTDSPL2 CALR DYM NR2F2 SMG5 ZNF431 FNDC3B CYB561 ZMYND8 RPS11 TEX2 MKI67 EMCN TAX1BP1 ZSWIM5
COX6C APOLD1 PPP1R21 CAPZB CAMSAP1 TRAPPC9 DLG1 HACD2 RPS3 MON2 PRKCSH MTMR14 EIF5 KPNB1 AZIN1 FAF1 MAP4K3 DHX15 ULK4 EIF3B LAMP2 OXR1 RPL8 MARK3 RPL38
TRPS1 SELENOS ADIPOR2 SET RPLP2 TBCD ASXL2 ZNF638 SON CLDN3 TMTC2 SIL1 SERINC1 NUP107 TMOD3 P3H4 HUWE1 ZNRF2 RPS16 MLEC PFKFB3 RNASE12 TOP2A WWP2 DARS1
DDX56 TNRC18 NRBP1 BRCA1 SSR1 MGA MAP3K20 PIP4K2A SEPTIN9 TOP1 SULF2 EEF1B2 THADA OGA FAM174B CUL4A JARID2 LRPPRC ABHD3 HSP90B1 ECE1 TLK2 GNA14 TMX1 NAA15
RPS21 PKP4 CCDC57 CTNND2 CENPB LIN52 PDIA4 FNBP1L MREG MTR RPL37 NSD2 ZMIZ1 SASH1 THRB UNK RAP1B ACACA HNRNPC DEPTOR XPO5 ADAM10 LARS1 MIS18BP1 PARD3
GNA12 LCORL SEC61A1 ZKSCAN1 SPPL3 PALB2 COA1 IQANK1 EIF4G1 FANCC ENO1 RPS8 UACA TEAD1 MYO6 RPS2 ATAD2 SLC39A9 CNKSR3 STK24 AURKA TMEM150C CAPZA1 HMGB1 HIF1A
TTLL10 TMEM160 TFF1 PPP2R1A HS3ST3A1 BRI3BP SCLT1 ITGB1 SUCLG2 ESRP1 ACTN1 TBL1X CELSR2 TPX2 CCND1 USP9X PMEPA1 SYNGAP1 ATRX DIAPH3 SLC19A1 ATXN1 SRRM2 MBTPS1 ABHD2
RSL24D1 H2AX RFX7 RPS9 RC3H2 CPA6 CDK5RAP2 INF2 AOPEP KPNA2 S100A13 HSPD1 RPL18 SACK1B ERO1A UBE2D3 ADNP FKBP3 EZH2 EMP2 FKTN GRID1 CBX3 MGAT5 CTSD

Gene list: MCF7 ZM 447439 100NM 24H
